Set: CPC018 MCF7 6H-ouabain-10.0
Species: Homo sapiens
Database: Enrichr library LINCS L1000 Chem Pert
Set type: genes differentially expressed after treatment with a drug or compound
Resource: https://clue.io/

Up-regulated or higher (135):
BAP1 PIP4K2C BIN1 ESR1 ATP2B1 DDX28 PPP2R5A DSTN HUS1 HOMER2 ANXA2P1 TBC1D1 GPR107 ATP1B1 CSHL1 CRB1 PNLIPRP2 CARMIL1 DR1 NOTCH1 HMOX1 C11orf71 ANKRD12 ZXDC CCDC59
FAM234B NR0B1 TLCD3A FOXF1 PAGR1 DNAJC6 AASS KIRREL1 GFAP KCNK10 CR2 NR0B2 C2CD2L ANXA2P2 BLVRB PPAN WASHC3 SFI1 STAMBP PTGDR CYP3A7 CSNK2A1 DTNA ADAMTS7 ARID5B
L1CAM CDC14A BDH2 NMT1 CLIP1 EPS8L1 CASKIN2 CHD8 IL17RC TSKU IDUA CALU CFH ZKSCAN4 KLF9 PPIA DKK3 MAP3K3 COX7C APOO GPR137 YRDC NPR2 KCNK1 PPFIBP1
NEMP1 CDC45 CCND2 SPAG7 PPFIBP2 BMP1 COL10A1 SPDL1 IGSF9B ARHGAP28 CACNG5 JPT2 LAP3 UTP14A ECH1 RAD50 INHBE BAHCC1 COL1A1 IQGAP1 SLC30A3 BTBD3 ZKSCAN5 HCG4B HNF4G
PPP2R5B PRCP MIS18A CLN3 ITGA2B REG1CP CEP104 LOX ZWILCH B4GALT4 BCL10 FBXW10B CCL18 ATP6V1E1 PTPN22 AQP1 BCL6 FGF6 CAPN10 DCAF11 ATP11A C1orf54 PPP2R5C DPM2 CST8
CD81 AMDHD2 ADARB1 LDB1 DNAH6 CACNG4 EP300 CPA2 HAVCR1 SFN

Down-regulated or lower (104):
ACAA1, ACAT1, ACOT7, ADA, AFM, AGER, AKR1C1, ALDOB, ANKRD2, AP1M2, AP3S2, ARID4B, ASB4, ATRAID, BCL2L11, BLMH, C3, CACNB2, CCNB2, CD164, CDK1, CENPC, CEP57, CLCNKB, COL19A1,
COPB2, COPS8, COX5A, CPA4, CPNE6, CPOX, CRY2, CSPG4, CTNNAL1, CTSE, CUL4B, CYP2E1, DDR1, DICER1, DNAJC16, DNAJC4, DOCK6, DR1, DTX2, DUSP1, EML3, ERVMER34-1, ETAA1, FCGR2B, FHL1,
FLII, FRY, GABBR2, GABPB1-IT1, GABRP, GAL, GALR3, GFI1, GGA1, GNRHR, GRK1, H2AC16, H3C11, HBB, HCN2, HEMK1, HFE, HNRNPH2, HOXA10, HS3ST3A1, HTR3A, IL6ST, IPO13, ITPK1, KXD1,
LHX1, LPGAT1, LSS, MNAT1, MPC2, NHLRC2, NPEPL1, NRAS, NSUN5, NT5DC2, PAK6, PCLAF, PCM1, PPP1R16B, PSMB10, RAD9A, RFC2, SCARB1, SLC19A4P, STK17A, TAF7L, TIAM1, TNFRSF4, TRIB3, TRPM3,
TSPAN6, WASHC4, ZMYND11, ZNF586
